Organism: Homo sapiens
Source: Harmonizome dataset LINCS L1000 CMAP Signatures of Differentially Expressed Genes for Small Molecules
Set type: small molecule perturbation
Association: gene-small molecule associations by differential expression of gene following small molecule perturbation
Measurement: gene expression by L1000 assay

Increased expression (77):
NRIP1 IER3 PDE4B OPTN WSB1 EGF IGKV4-1 GPRC5A TPD52 MT1M ADIRF BNIP3 KRT7 IRF8 MT1H 1060P11.3 NEDD4L MCUR1 SRGN MT1E GAB2 CRIM1 HSD17B11 UCHL1 DUSP5
SOX9 SCUBE2 INHBA DHCR24 EDN1 NEBL CORO1C SPINT2 CSNK1E TPM4 SLC26A3 LXN KLF6 ACTN1 SLC5A6 SLC38A1 S100A6 TACSTD2 SERPINB1 MAP7 MAFF RHOC TNIP1 EFHD1 IGKC
CHIC2 MT1F ATF3 KRT6B EIF5A IGKV1-5 RAB25 CAPN2 TOX3 KRT81 EGR3 PDK4 TUBA4A YWHAE TM4SF1 DAB2 RETREG1 JMJD6 NTRK2 SIK1 PAWR GLIPR1 TPM1 KRT23 BNIP3L
CXCL14 NEDD9

Decreased expression (26):
BCHE, CP, FOLH1, FTH1, GNAS, GOLGA8B, HES1, HMGN3, HOXA10, HOXA5, ITM2A, LAMA4, LAMB1, MATN2, MEIS2, MPPED2, NID1, NRN1, PTCH1, RCBTB2, RELN, SESN1, SMAD6, TREM1, WT1,
ZFP36L1

Set: BRD-A16820783_-666_HA1E_6.0_h_10.0_um
